Silenced gene: ZNF175
Species: Homo sapiens
Database: CM4AI KOLF21J CRISPRi Gene Perturbation Atlas, Harmonizome

Up-regulated genes (225):
ABCB1, ABCB11, ABHD16B, ACSM1, ADAP1, ADGRG1, AICDA, AKR7L, ALPG, AMPD1, ANKRD55, APOL6, ASB15, ASB5, BTBD16, BTLA, C19orf38, C1orf105, C1QTNF9B, C5orf46, C8orf90, CAMK2B, CATSPERQ, CCDC124, CD300E,
CD38, CDK4, CDR2L, CELF6, CES5A, CFAP65, CFB, CFHR3, CHRND, CHST5, CIMIP6, CITED1, CLCNKA, CLEC2A, CMPK2, CMTM2, CNST, COL6A6, COPZ2, CPSF2, CRYGD, CRYGN, CXCL1, CXorf58, CYLC1,
DCTN1, DDX59, DENND2D, DEPP1, DGKK, DHH, DNAAF1, DSG3, EGR2, ELSPBP1, EPHB3, ERLN, ERVFRD-1, EVPL, EXOC1L, FABP7, FAM181B, FAM228A, FAM89A, FMOD, FPR3, GABRA1, GALNTL5, GBX1, GHRH,
GJB3, GJB4, GLUD2, GPR146, GPR83, GRM6, GZMM, H4C15, HCRTR1, HHLA2, HRH4, HSPB9, IGSF22, IGSF3, IHO1, IKZF4, IL4, INHBA, IP6K3, IQCK, ISLR2, ITIH6, KCNA7, KCNJ15, KCNQ2,
KIF12, KRTCAP2, LAMP3, LAX1, LCP2, LGSN, LHX4, LHX6, LIPK, LMX1B, LOC124905976, LRRC19, LRRC24, LRRC71, LTBP3, LYL1, MAG, MAGEA9, MAGIX, MAP3K7CL, MAPKAPK2, METTL21C, MFHAS1, MGAM, MINDY4B,
MORN5, MS4A12, MTERF3, MTNAP1, MYPN, NBPF20, NDUFA3, NFE2, NPIPB8, NT5DC4, NUTM2A, ODF1, OR2AT4, OR52N2, OR8D4, OTUD5, PADI4, PCDHB9, PCDHGA12, PDE6C, PEX11A, PEX3, PLA2G5, PLET1, PLGLB1,
PLXNA2, PPARGC1A, PRB3, PRDM12, PRR15L, PSMA8, PSORS1C2, REEP4, RNF20, RORC, RPS29, S100A1, SAMD15, SAP30BP, SART1, SBSN, SELPLG, SFRP4, SH3GL2, SH3TC2, SIGLEC16, SLC10A5, SLC12A9, SLC22A7, SLC25A41,
SLC36A2, SLC36A4, SLC37A3, SLC45A2, SLC7A9, SLC9A2, SNAP91, SOX18, SP7, SPAM1, SPATA31G1, SPDYE6, SPMIP1, SPX, SRMS, STAB1, STAP1, STARD6, STMN4, STOML3, SUGP2, TBX1, TCAP, TEX14, TEX26,
THSD1, TIGD3, TM4SF4, TMEM45B, TNFRSF19, TOGARAM2, TPPP, TPPP3, TRIM72, TSHR, TSHZ1, TSPAN16, TTC1, TTC4, TUSC3, VENTX, WBP2NL, WNT11, XKR3, XKR9, ZAR1L, ZNF12, ZNF468, ZNF804A, ZPBP
